Organism: Mus musculus
Source: Enrichr library HDSigDB Mouse 2021
Set type: gene signatures collected for Huntington's disease research
Resource: https://www.hdinhd.org/

Genes (52):
- Acsm3 (acyl-CoA synthetase medium-chain family member 3)
- Alg10 (ALG10 alpha-1,2-glucosyltransferase)
- Arhgap8 (Rho GTPase activating protein 8)
- Atp10b (ATPase, class V, type 10B)
- Atp12a (ATPase, H+/K+ transporting, nongastric, alpha polypeptide)
- Atp8b3 (ATPase, class I, type 8B, member 3)
- Bbs2 (Bardet-Biedl syndrome 2)
- C3 (complement component 3)
- Cdc42ep5 (CDC42 effector protein 5)
- Cep112 (centrosomal protein 112)
- Dbx2 (developing brain homeobox 2)
- Efcab3 (EF-hand calcium binding domain 3)
- Elavl4 (ELAV like RNA binding protein 4)
- Fam107a (family with sequence similarity 107, member A)
- Fam72a (family with sequence similarity 72, member A)
- Golga2 (golgin A2)
- Grtp1 (GH regulated TBC protein 1)
- Hsh2d (hematopoietic SH2 domain containing)
- Htr7 (5-hydroxytryptamine (serotonin) receptor 7)
- Ifih1 (interferon induced with helicase C domain 1)
- Irf2 (interferon regulatory factor 2)
- Mars2 (methionine-tRNA synthetase 2 (mitochondrial))
- Meiob (meiosis specific with OB domains)
- mt-Nd3 (NADH dehydrogenase 3, mitochondrial)
- Nanog (Nanog homeobox)
- Ndfip1 (Nedd4 family interacting protein 1)
- Noxa1 (NADPH oxidase activator 1)
- Ooep (oocyte expressed protein)
- Otogl (otogelin-like)
- Parp12 (poly (ADP-ribose) polymerase family, member 12)
- Pi15 (peptidase inhibitor 15)
- Pik3r1 (phosphoinositide-3-kinase regulatory subunit 1)
- Pitrm1 (pitrilysin metallepetidase 1)
- Plcb1 (phospholipase C, beta 1)
- Pou6f2 (POU domain, class 6, transcription factor 2)
- Prkn (parkin RBR E3 ubiquitin protein ligase)
- Rdm1 (RAD52 motif 1)
- Rftn2 (raftlin family member 2)
- Smim24 (small integral membrane protein 24)
- Tmem132c (transmembrane protein 132C)
- Tmem132d (transmembrane protein 132D)
- Tmem220 (transmembrane protein 220)
- Trim69 (tripartite motif-containing 69)
- Trpv4 (transient receptor potential cation channel, subfamily V, member 4)
- Vldlr (very low density lipoprotein receptor)
- Wdr72 (WD repeat domain 72)
- Xdh (xanthine dehydrogenase)
- Xrra1 (X-ray radiation resistance associated 1)
- Zc3h6 (zinc finger CCCH type containing 6)
- Zfhx4 (zinc finger homeodomain 4)
- Zfp30 (zinc finger protein 30)
- Zp3 (zona pellucida glycoprotein 3)

Gene list: Up-regulated Genes In iPSCs From HD Patients Vs Control PMID30713489
Study: PMID:30713489
